PLPBP
Homo sapiens, Harmonizome dataset CM4AI KOLF21J CRISPRi Gene Perturbation Atlas

pyridoxal phosphate binding protein (NCBI Entrez Gene Database, 11212)

Set type: gene perturbation
Association: gene-gene perturbation associations by differential expression of gene A following perturbation of gene B
Measurement: gene expression by RNA-seq

Increased expression (216):
SIM2, PTPRQ, ATP13A5, ELAVL4, TBX20, GUCA1C, TAS2R3, RNF17, ALB, NKAPL, DNAJC5G, ARL5C, TLE6, CXCL16, CXCL14, CYP3A4, CD79A, CLIP4, EDAR, NXPE1, ITK, IRF8, IRF5, NPAP1, CTRL,
LRRC56, FETUB, GPR35, GFAP, SLC39A4, TRPV6, TRPV5, TNFRSF4, OR52B2, CD69, GSTM5, SGPP2, SLC46A2, CABP4, FGL2, FGL1, PCDHB9, TNNI1, MILR1, CASP4, MRPL53, C8orf48, CX3CR1, MYH13, LOC107986837,
CCDC163, CCN5, SLURP2, ASDURF, SQOR, SELE, HAO2, OR10H5, TRAPPC3L, HBG2, CABCOCO1, CFAP107, SPATA31H1, ERLN, FAM240A, CPNE8-AS1, CSP2, NHERF4, C17orf113, RHEX, TRIM75, SEPTIN12, SCEL, KRT83, PCDHGC3,
LRRC73, TIMD4, ARHGAP19, ARHGAP15, CCR3, SLC12A3, RASAL3, C1QL2, TBX3, SOAT2, WDR93, SRGN, TREX2, TMEM40, DOK2, FCMR, UGT2B7, HTR3C, GATA3, CNTN5, CSF2, SLC9A3, YY2, ABHD1, KLF1,
SLC7A9, CAMK2A, APOC4, TRIM55, TTC9B, APBB1IP, AGXT2, LMOD2, FAM163A, POF1B, GP5, KIF4B, CIDEA, GNG8, OR3A1, DCAF12L2, KCNK9, MR1, C18orf63, GP2, OR52K1, CCL17, VWA7, DCT, GPR150,
GPR142, PCDHAC2, CASQ1, MEPE, DKK1, EOMES, ZNF831, LHX3, IDI2, GPR61, THBD, P2RX2, C20orf144, SST, KLK3, SAMD7, C8B, CTXN2, FGR, ITGAD, NPIPA8, XCR1, HOXD13, OXER1, FAM90A26,
NEUROD1, CLEC2A, LKAAEAR1, BMP3, MEIG1, ERAP2, QRFP, ALDH8A1, SGCA, MAS1, SPACA4, SPACA3, MISP, SDSL, CCNO, OR56B4, SNTN, DDX4, LRRC74B, SUN3, IL10RA, AMER3, LAMP3, CCDC171, SPMIP2,
KIF12, ZCCHC18, SIN3A, MCM7, KDM2A, RFWD3, CLTCL1, TMEM62, DGKD, SEC24D, YBX1, NHS, GAA, NXT2, KANSL2, PFKFB1, UCP3, FKBP10, RASSF5, NAA35, RAB3D, DUSP19, PATL2, RNF146, RIPOR1,
ANKFN1, CLIP3, CSK, FUS, FADS3, EPS15, DPAGT1, INA, GPATCH11, GPX3, TNFAIP8L2-SCNM1, NHEJ1, BCORL1, PIEZO2, SLC9A9, TMEM47

Decreased expression (112):
GADL1, TMIGD2, CEMP1, KLHL35, GALK1, DNAH12, BTLA, LCN2, POLR2J2, LOC124903233, UCN, ACTR3C, SLC51B, FGF4, EBI3, CACNG3, ASCL2, PAX5, HLA-DPA1, POU5F2, ADAM20, TTC36, C11orf16, APBB3, GIPR,
NPR3, SEMA4G, GPR34, PLPBP, ALPG, RAB27A, CPLANE2, DGCR6, KDR, FAM107A, C2CD4D, ULBP3, SETDB1, OR2F1, P2RX1, CAGE1, TRIP13, MLIP, CD70, ARRDC2, LRRC3, ACCS, COPB2, NOSIP, DNAH3,
SYF2, IL23A, DAAM2, BAZ1A, TRIM69, MTERF3, PPP1R1B, TRHDE, CLDN23, CD247, BCO2, PMEPA1, ZSCAN21, RTTN, TNPO2, OXSM, ARMC7, XIRP2, CCDC68, SELENOH, ANTXR1, CLK2, LOC124902694, FNDC11, SCN8A,
ZNF449, RFT1, ZNF404, TP63, CORO6, RP1L1, MAPK9, KCNAB3, NCOA2, ARSK, HS6ST1, ACAD9, SH3RF1, NOC2L, LYST, NCOA4, UBE2M, AK9, AARD, SLC38A5, MYO18B, TULP2, ANKRD52, ZNF426, MYOZ3,
SPON1, SLC12A9, SOX30, ENSA, ZSWIM3, SMIM38, DUSP15, DMXL2, IDUA, NPM2, INHA, KCTD12
